Organism: Homo sapiens
Source: Harmonizome dataset Tahoe Therapeutics Tahoe 100M Perturbation Atlas
Set type: drug perturbation
Association: gene-drug perturbation associations by differential expression of gene following drug perturbation
Measurement: gene expression by RNA-seq

Increased expression (100):
- FN1 (fibronectin 1)
- ERRFI1 (ERBB receptor feedback inhibitor 1)
- ELL2 (elongation factor for RNA polymerase II 2)
- SIPA1L3 (signal induced proliferation associated 1 like 3)
- TRIO (trio Rho guanine nucleotide exchange factor)
- SEPTIN9 (septin 9)
- COL5A1 (collagen type V alpha 1 chain)
- COL6A1 (collagen type VI alpha 1 chain)
- FAM13A (family with sequence similarity 13 member A)
- UACA (uveal autoantigen with coiled-coil domains and ankyrin repeats)
- COL6A3 (collagen type VI alpha 3 chain)
- ITGA3 (integrin subunit alpha 3)
- LOXL2 (lysyl oxidase like 2)
- EGR1 (early growth response 1)
- TNS1 (tensin 1)
- HPCAL1 (hippocalcin like 1)
- PPARD (peroxisome proliferator activated receptor delta)
- LOX (lysyl oxidase)
- JARID2 (jumonji and AT-rich interaction domain containing 2)
- NDRG1 (N-myc downstream regulated 1)
- VCL (vinculin)
- SLC6A6 (solute carrier family 6 member 6)
- RASA3 (RAS p21 protein activator 3)
- FLNA (filamin A)
- MCL1 (MCL1 apoptosis regulator, BCL2 family member)
- PLEC (plectin)
- APBB2 (amyloid beta precursor protein binding family B member 2)
- IGF2 (insulin like growth factor 2)
- FNDC3B (fibronectin type III domain containing 3B)
- COL6A2 (collagen type VI alpha 2 chain)
- SMAD3 (SMAD family member 3)
- MSN (moesin)
- SPOCK1 (SPARC (osteonectin), cwcv and kazal like domains proteoglycan 1)
- CDH13 (cadherin 13)
- COL7A1 (collagen type VII alpha 1 chain)
- IGFBP3 (insulin like growth factor binding protein 3)
- CD109 (CD109 molecule)
- RPL3 (ribosomal protein L3)
- ATP13A3 (ATPase 13A3)
- SHB (SH2 domain containing adaptor protein B)
- ARRDC3 (arrestin domain containing 3)
- SPRED2 (sprouty related EVH1 domain containing 2)
- HELZ (helicase with zinc finger)
- GRB10 (growth factor receptor bound protein 10)
- MICAL2 (microtubule associated monooxygenase, calponin and LIM domain containing 2)
- NUP58 (nucleoporin 58)
- ERO1A (endoplasmic reticulum oxidoreductase 1 alpha)
- MYH9 (myosin heavy chain 9)
- SLC2A3 (solute carrier family 2 member 3)
- HIVEP2 (HIVEP zinc finger 2)
- INSIG2 (insulin induced gene 2)
- CORO1C (coronin 1C)
- TRAM2 (translocation associated membrane protein 2)
- AMPD3 (adenosine monophosphate deaminase 3)
- MAP4K4 (mitogen-activated protein kinase kinase kinase kinase 4)
- KHDRBS3 (KH RNA binding domain containing, signal transduction associated 3)
- ENTPD7 (ectonucleoside triphosphate diphosphohydrolase 7)
- CHIC2 (cysteine rich hydrophobic domain 2)
- GNPDA1 (glucosamine-6-phosphate deaminase 1)
- ETS1 (ETS proto-oncogene 1, transcription factor)
- ITPR3 (inositol 1,4,5-trisphosphate receptor type 3)
- ACTR3 (actin related protein 3)
- SEC24A (SEC24 homolog A, COPII component)
- ACTN1 (actinin alpha 1)
- CAPRIN2 (caprin family member 2)
- ADARB1 (adenosine deaminase RNA specific B1)
- ZMIZ1 (zinc finger MIZ-type containing 1)
- MIMS1 (mitochondrial inner membrane structural 1)
- PJA2 (praja ring finger ubiquitin ligase 2)
- COL4A2 (collagen type IV alpha 2 chain)
- FERMT2 (FERM domain containing kindlin 2)
- THBS2 (thrombospondin 2)
- TENM2 (teneurin transmembrane protein 2)
- AKAP12 (A-kinase anchoring protein 12)
- KLF7 (KLF transcription factor 7)
- PDE10A (phosphodiesterase 10A)
- ITGA5 (integrin subunit alpha 5)
- HJURP (Holliday junction recognition protein)
- LHFPL2 (LHFPL tetraspan subfamily member 2)
- FBXO42 (F-box protein 42)
- TFRC (transferrin receptor)
- KCNMA1 (potassium calcium-activated channel subfamily M alpha 1)
- PCBP3 (poly(rC) binding protein 3)
- MTCL1 (microtubule crosslinking factor 1)
- PICALM (phosphatidylinositol binding clathrin assembly protein)
- DIP2C (DIP2 acetate--CoA ligase C (putative))
- SEMA4B (semaphorin 4B)
- UBA6 (ubiquitin like modifier activating enzyme 6)
- USP3 (ubiquitin specific peptidase 3)
- TNNC1 (troponin C1, slow skeletal and cardiac type)
- SMTN (smoothelin)
- SLC4A7 (solute carrier family 4 member 7)
- ZNF185 (zinc finger protein 185 with LIM domain)
- STC1 (stanniocalcin 1)
- TNIP1 (TNFAIP3 interacting protein 1)
- FAM219A (family with sequence similarity 219 member A)
- EIF4G1 (eukaryotic translation initiation factor 4 gamma 1)
- EFNA5 (ephrin A5)
- L1CAM (L1 cell adhesion molecule)
- SLCO4A1 (solute carrier organic anion transporter family member 4A1)

Decreased expression (100):
- GAPDH (glyceraldehyde-3-phosphate dehydrogenase)
- VIM (vimentin)
- TMSB10 (thymosin beta 10)
- MT2A (metallothionein 2A)
- HSP90B1 (heat shock protein 90 beta family member 1)
- PTMA (prothymosin alpha)
- ENO1 (enolase 1)
- HSP90AA1 (heat shock protein 90 alpha family class A member 1)
- CD44 (CD44 molecule (IN blood group))
- RPS6 (ribosomal protein S6)
- TPT1 (tumor protein, translationally-controlled 1)
- RPLP1 (ribosomal protein lateral stalk subunit P1)
- HSP90AB1 (heat shock protein 90 alpha family class B member 1)
- RPS27A (ribosomal protein S27a)
- ASPH (aspartate beta-hydroxylase)
- RPL12 (ribosomal protein L12)
- DCBLD2 (discoidin, CUB and LCCL domain containing 2)
- LDHA (lactate dehydrogenase A)
- RPS8 (ribosomal protein S8)
- SERPINE1 (serpin family E member 1)
- RPL23 (ribosomal protein L23)
- HSPA5 (heat shock protein family A (Hsp70) member 5)
- UBC (ubiquitin C)
- FTL (ferritin light chain)
- ACTG1 (actin gamma 1)
- RPS19 (ribosomal protein S19)
- RPL9 (ribosomal protein L9)
- RPLP2 (ribosomal protein lateral stalk subunit P2)
- TOP2A (DNA topoisomerase II alpha)
- CANX (calnexin)
- EIF1 (eukaryotic translation initiation factor 1)
- RPL35A (ribosomal protein L35a)
- PABPC1 (poly(A) binding protein cytoplasmic 1)
- RPL37A (ribosomal protein L37a)
- ANKRD12 (ankyrin repeat domain 12)
- RPL19 (ribosomal protein L19)
- TIMP1 (TIMP metallopeptidase inhibitor 1)
- RPS12 (ribosomal protein S12)
- CALM1 (calmodulin 1)
- AHNAK (AHNAK nucleoprotein)
- NUCKS1 (nuclear casein kinase and cyclin dependent kinase substrate 1)
- IER3 (immediate early response 3)
- TM4SF1 (transmembrane 4 L six family member 1)
- RPS3 (ribosomal protein S3)
- RPL31 (ribosomal protein L31)
- PLOD2 (procollagen-lysine,2-oxoglutarate 5-dioxygenase 2)
- RPL34 (ribosomal protein L34)
- RPL26 (ribosomal protein L26)
- RPS16 (ribosomal protein S16)
- SPARC (secreted protein acidic and cysteine rich)
- LGALS1 (galectin 1)
- NAP1L1 (nucleosome assembly protein 1 like 1)
- S100A10 (S100 calcium binding protein A10)
- NPM1 (nucleophosmin 1)
- PKM (pyruvate kinase M1/2)
- P4HB (prolyl 4-hydroxylase subunit beta)
- RPL32 (ribosomal protein L32)
- ANKRD28 (ankyrin repeat domain 28)
- CALR (calreticulin)
- S100A6 (S100 calcium binding protein A6)
- MYL12A (myosin light chain 12A)
- GNAS (GNAS complex locus)
- PDIA3 (protein disulfide isomerase family A member 3)
- RPLP0 (ribosomal protein lateral stalk subunit P0)
- LOC112694756 (uncharaterized LOC112694756)
- RPS24 (ribosomal protein S24)
- RPL28 (ribosomal protein L28)
- RPL11 (ribosomal protein L11)
- RPS17 (ribosomal protein S17)
- GOLGA4 (golgin A4)
- UQCRB (ubiquinol-cytochrome c reductase binding protein)
- RPS14 (ribosomal protein S14)
- PDIA4 (protein disulfide isomerase family A member 4)
- RPS20 (ribosomal protein S20)
- RPS13 (ribosomal protein S13)
- S100A9 (S100 calcium binding protein A9)
- CXCL8 (C-X-C motif chemokine ligand 8)
- RPL5 (ribosomal protein L5)
- DST (dystonin)
- RPL8 (ribosomal protein L8)
- ANXA2 (annexin A2)
- YBX1 (Y-box binding protein 1)
- B2M (beta-2-microglobulin)
- RPL37 (ribosomal protein L37)
- ARL6IP1 (ARL6 interacting reticulophagy regulator 1)
- RPS23 (ribosomal protein S23)
- RPL15 (ribosomal protein L15)
- LMNA (lamin A/C)
- RPL36A (ribosomal protein L36a)
- RPS27 (ribosomal protein S27)
- JUN (Jun proto-oncogene, AP-1 transcription factor subunit)
- CTNNA1 (catenin alpha 1)
- ACTN4 (actinin alpha 4)
- PRRC2C (proline rich coiled-coil 2C)
- RPS25 (ribosomal protein S25)
- RPS4X (ribosomal protein S4 X-linked)
- KPNB1 (karyopherin subunit beta 1)
- ASTN2 (astrotactin 2)
- HNRNPA2B1 (heterogeneous nuclear ribonucleoprotein A2/B1)
- RPL35 (ribosomal protein L35)

Set: Imiquimod (hydrochloride)_HOP62
Imiquimod (hydrochloride) perturbation in HOP62 cell line (Tahoe Therapeutics)
